# BRD-K70914287_-666_MCF7_6.0_h_10.0_um

Organism: Homo sapiens
Source: Harmonizome dataset LINCS L1000 CMAP Signatures of Differentially Expressed Genes for Small Molecules
Set type: small molecule perturbation
Association: gene-small molecule associations by differential expression of gene following small molecule perturbation
Measurement: gene expression by L1000 assay

Increased expression (15):
CCDC92 CDKN1C COMP CYP1B1 DHCR24 FDFT1 FDPS HERPUD1 ITGBL1 LDLR SERPINE2 TM4SF1 TSC22D1 TST TXNDC9

Decreased expression (12):
- SPARC (secreted protein acidic and cysteine rich)
- RFTN1 (raftlin, lipid raft linker 1)
- BEX1 (brain expressed X-linked 1)
- ASCL1 (achaete-scute family bHLH transcription factor 1)
- ALOX5AP (arachidonate 5-lipoxygenase activating protein)
- LAPTM4B (lysosomal protein transmembrane 4 beta)
- TENT5A (terminal nucleotidyltransferase 5A)
- IGF2BP3 (insulin like growth factor 2 mRNA binding protein 3)
- EDNRA (endothelin receptor type A)
- PDE8B (phosphodiesterase 8B)
- FSD1 (fibronectin type III and SPRY domain containing 1)
- BCHE (butyrylcholinesterase)
